Organism: Homo sapiens
Source: Harmonizome dataset NIBR DRUG-seq U2OS MoA Box Gene Expression Profiles
Set type: drug perturbation
Association: gene-drug perturbation associations by differential expression of gene following drug perturbation
Measurement: gene expression by RNA-seq

Increased expression (2):
- TIMM8B (translocase of inner mitochondrial membrane 8 homolog B)
- NME1 (NME/NM23 nucleoside diphosphate kinase 1)

Gene list: AC-92-ZW28_0.01uM
Dose=0.01uM (Novartis)
